Organism: Homo sapiens
Source: BioGRID ORCS
Library: Human Activity-optimized genome-wide library (CRISPRn, knockout, Cas9)
Format: Pool, positive and negative selection
Genes scored: 18166
Analysis: Kolmogorov-Smirnov
Hit criterion: Score.3 (FDR) < 0.05
Study: Yilmaz A (2018), PMID 29662178

Hits (2551):
RACK1, XPO1, ASH2L, ATP6V1B2, DARS1, DCLRE1B, RPL23A, IPO4, TARS1, COG4, TEX10, TXNL4A, TRMT112, HSPA5, CLP1, ANAPC4, RNF168, ATP5F1D, RUVBL2, NMT1, PNKP, SF3B3, FDPS, FARSB, RPL8,
HARS1, CCT3, AQR, MCL1, CENPM, MCM4, NUP214, EIF3G, PTBP1, NOP58, URB2, KIF11, BUB3, TSR2, POLR2J3, EXOSC1, FKBPL, SIN3A, RRP12, TELO2, NOP9, SF3A1, HAPSTR1, ZPR1, YARS2,
BRF2, NUP85, CWC22, NRDE2, USP36, TANGO6, NARS1, MARS1, DDB1, MAD1L1, TERF2, PMF1, GLE1, CDC73, ORC3, PRCC, PSMC3, TRUB2, POLR3E, INTS8, PCF11, HNRNPC, WDR43, VARS1, TTI1,
POLR1B, UTP3, SNRPF, NELFB, ZNHIT6, WDR74, E4F1, RPL7A, PTMA, WDR1, NUP160, SEC61A1, SRBD1, EIF4G1, RPL23, MED11, YTHDC1, ATP13A1, AIRIM, NCAPD3, FEN1, ZBTB35, MIS18BP1, POLR2J, LUC7L3,
KIF23, NVL, FANCD2, TAMM41, RBBP5, RPS10, CDAN1, MCM9, ALG2, RUVBL1, CSTF1, HEATR1, UPF2, KARS1, TSEN34, MSMO1, MDN1, TUBGCP6, TUBGCP2, ADRM1, RPA1, EPRS1, GPN2, NFS1, NOL10,
USP37, EXOSC7, TIMELESS, PSMD14, TOP2A, NDOR1, ABCF1, PELP1, NSA2, NUP133, SPOUT1, RTEL1, CDC45, WDR77, USPL1, TONSL, MRPL41, RNH1, POLR1A, DDX54, SCAF1, RAD21, SF3A3, RNPC3, RFC2,
ELP1, CLTC, RBM22, EIF3L, RPAP2, USP39, RCC1, RPL14, NCAPD2, AARS1, RFC3, DHX37, ARPC4, DDX27, DDX21, ANKRD11, TSR1, ATP5PO, PSMA6, RPL5, ECD, RPL15, NUP98, DROSHA, RPA2,
TBCC, FARS2, HSPA14, CDC23, METTL16, CBX2, ATP2A2, EIF1AD, ZNF830, EIF6, FAM50A, FDFT1, GEMIN5, MTPAP, MPHOSPH10, INTS15, TXNRD1, MRPL33, DHX33, WDR3, PRPF31, CHORDC1, POLE, NDUFAB1, CROCC,
PRMT5, HNRNPU, H2AZ1, HDAC3, GTF2H4, DDX11, NOP16, EXOC2, HSPE1, CPSF2, POLR1C, H2BC15, PFDN6, PPIE, PSMC5, YJU2, RPS23, EFTUD2, ELP4, PTPMT1, RPS15, MFN2, FARSA, METTL1, RBM28,
RNGTT, RCL1, ZCRB1, MMS22L, PPP4C, TBC1D3B, BTAF1, COPS5, ARMC7, DDX56, LRR1, TP53RK, SACM1L, CAPZB, KAT2A, NCAPG, BYSL, POLR3A, CFAP298, QARS1, ZNF622, CTU2, MRPL38, PEX26, MCM2,
PSMB3, PRPF38B, CYCS, PITPNB, DDOST, MARS2, PDRG1, RABGGTA, SAP30BP, COPS6, TRAPPC11, HNRNPH1, RPS19, NRF1, POLD2, GRPEL1, RBBP6, EIF2S3, RPL13A, FDXR, ACTG2, PPA1, CPSF1, MTG2, ZNF574,
INTS3, SRP9, RPP30, RRM1, DPAGT1, NOP14, PDCD7, ORC6, CWC25, AARS2, CCNA2, LEMD2, ZNHIT2, KMT5A, TBC1D3C, WDR18, NAA25, RFC5, GTF2B, ACTR1A, DONSON, POLR2H, THAP4, GADD45GIP1, USP7,
POLR2J2, PAFAH1B1, GTF3C1, SF3A2, SMC4, TOMM40, ESPL1, MBTPS1, SRPRB, H3C13, MRPL28, MAD2L2, PCID2, RPL36, RAN, CTDSPL2, GATB, WAC, HMGCR, CDC25A, TRAPPC4, DNAAF10, WBP11, TRMT6, NELFCD,
RARS1, KANSL3, RPS6, UTP4, AURKAIP1, QRICH1, REV3L, SPRTN, PRPF6, MRGBP, KAT8, CUL2, UTP25, UTP20, HUS1, SNRNP25, VPS72, RPL18, SEC61B, TIMM10, DHX9, SLC35B2, PSMB4, GATAD2A, CDT1,
DDX23, ANKLE2, TEDC1, TBC1D3, LARS2, PHF23, CTNNA1, CCAR1, TBCB, POLR1G, WDR83, ATP5F1A, SNF8, DCTN5, DNM1L, BIRC2, KCTD10, PRMT1, TRAF2, NR2C2AP, ERCC6L, PPP1CB, BRCA1, TTC27, SNRNP40,
ANAPC5, DHX35, POT1, EIF5B, THOC7, SRRM2, RPL4, SETD2, TBL3, ATP6V1H, MRPS35, DNM2, EP300, ZMIZ1, KPNB1, SRF, MASTL, CDC16, ATP6V1G1, HAUS2, LTO1, SPC25, FXN, MRPL57, WAPL,
XRCC5, POLR3H, POP1, DDX49, RPS3, GEMIN4, TRRAP, RANGAP1, POLA1, HARS2, SLC35B1, ROMO1, ZMAT2, RPL7, PSMD4, VPS28, KDM2A, TFAP2C, TAF1C, SARS2, TIMM44, RBM19, DAD1, SMC6, TOP1,
DIS3, KDM2B, POLE2, PPP2CA, DDX59, RINT1, BRCA2, DDX52, EIF4A1, RFC4, TRIM52, SMG5, ATP1A2, ZMAT5, RAE1, PMPCB, PNPT1, SBNO1, AK6, VPS13D, IPO11, ARCN1, MYBL2, GTPBP4, METAP2,
YARS1, WDR12, PSMB6, TARS2, EIF3CL, MRPS6, POLR2F, LIG1, RPS25, VPS25, PRPF38A, TRMT10A, HAUS1, HEMK2, ZWILCH, WDR25, CDIN1, PSMB2, UXT, TUBGCP5, TRMT61A, EXT1, SKIC2, PPME1, UPF1,
RAD51C, MRPL18, ATP6V0B, GPKOW, POP4, CHD4, NSUN4, COPB1, TTI2, ACTR10, DAP3, TPT1, EFL1, MRPL9, NSDHL, NPAT, FANCC, SRSF2, U2SURP, SPIDR, DNAJC11, MNAT1, REXO1, DDX18, CLSPN,
HIRA, CHMP4B, CEP192, ERCC2, PSMD3, DDX55, RRP9, CENPA, CCT4, TTF2, NCAPH, TRMT5, ILF2, RPL37, LARP1, BRPF1, IARS1, FERMT2, CDC7, TRMT2A, SNU13, USP5, ACVR1B, MEPCE, MRPL39,
PSMC2, SNRPD1, SNUPN, DYNC1H1, WDR46, ELAC2, RTF2, SMARCD1, RNASEH2A, SRSF7, PDCD2L, UBR4, RPAIN, OGT, PDCD11, NSMCE2, PLK1, KNTC1, CENATAC, LIN52, UFD1, EIF5, FTSJ3, CCDC86, ATP6V1F,
HSD17B7, RPL10, RRAGA, PARS2, TOPBP1, ICE1, ANAPC10, BMS1, MRPS22, INTS5, ARL2, FDX2, ENO1, ESS2, RPL3, RBX1, ATP6V1A, NUCLEOLIN, WDR75, MESD, ABCB7, YME1L1, MRPL15, RTF1, PREB,
HYOU1, MAD2L1, SF1, POLR3D, TOMM20, TBC1D3F, XRCC2, RFC1, THOC3, GPN3, RPF1, PSMA1, ILF3, CCT7, PWP1, NBPF10, CCT2, PCBP2, SS18L2, ERCC1, MIPEP, STUB1, GTF2H3, RBM39, MRPS25,
MDC1, UBAP2L, CPAP, PRPF8, SNAPC5, SART1, PSMA7, ZNHIT3, KIF18A, CDCA8, DTL, GUK1, INCENP, CCDC174, SSU72, RPL13, PRELID1, PGAM1, TEFM, SREBF2, DNAJC9, PWP2, ZZZ3, EIF3E, HSPA9,
PNO1, KDSR, EIF2S2, INO80, KRI1, EIF2B5, MRPL10, AFG2B, RTTN, HAUS7, BIRC5, POLR2C, RHEB, SPCS2, KANSL1, DKC1, EIF3C, RPS18, ZC3H3, PTPN23, SNRNP70, PIH1D1, BUD31, PTCD1, GAPDH,
SCAP, EBNA1BP2, TUBG1, EIF4A3, SNRNP200, NAF1, RARS2, CARNMT1, UTP14A, RACGAP1, RPL38, ATP6V0C, PINX1, ATP5MF-PTCD1, LIG3, SARS1, EIF3I, CDC5L, THOC2, EMC1, GINS2, RSL24D1, RPL11, GINS4, WEE1,
RRS1, PTPN11, TACC3, SALL4, POLR2I, ACTR8, DHX30, VRTN, CDK12, HINFP, UQCRH, ANAPC2, NOC4L, FAAP100, DOHH, GNL3L, LSM7, CEP350, PPA2, POLE3, EIF3M, SPC24, FANCG, EXOSC6, STAB1,
MED17, POLD1, TPX2, TUBD1, ECT2, DARS2, KLF16, QRSL1, WDR33, PRDM14, VPS51, YEATS2, PMPCA, NAA20, ATAD5, HGS, GNB1L, CTR9, SMC5, PKM, XAB2, NUP93, POLR1F, UFSP2, COQ5,
NUP155, EEF1B2, TCP1, MOCS3, USP9X, LRPPRC, UQCRC2, ANAPC11, UFC1, NUP205, CDK1, POLR2A, GPN1, YAE1, CDC6, PFN1, NUP88, ETF1, SMARCA4, VPS33A, RPS2, AFG3L2, RPTOR, TUT1, MRPL17,
ATRIP, MVD, CEP120, TAF15, RNASEH2C, IMP3, GOLGA6L1, TRIM71, ZNF407, MRPL20, TUBB, EIF3B, RPS13, PSMG2, COL4A2, SMC2, SETD1B, NOB1, CFDP1, NAA15, ELP5, PSMD2, IBA57, ZFR, VMP1,
PES1, C19orf53, CDC37, GTF3C3, NGDN, CCNH, COG3, NCAPG2, MTG1, TADA1, VCP, HAP1, HTR1A, TUFM, SUPT5H, SPAG9, MTREX, TNPO1, ZW10, SSBP1, OSBP, PRP4K, DNAJC8, PEX5, SNIP1,
NOC3L, MRPL45, ZBED2, SMTN, POLR2M, SUGP1, BCCIP, ATL2, SNRPB, ZNF236, C9orf78, CHMP7, ATP6V0D1, WDR4, EEF2, RRM2, POU5F1, NUP62, PALB2, RPL6, PNN, DGCR8, TRIM28, ZC3H4, FANCI,
CCT6A, RRP1, RBBP4, CHAF1A, ATP5PD, TRAPPC1, ATG13, GINS3, PPP1R2, SPATA21, MTF1, DDX39B, KTI12, PMF1-BGLAP, RPP21, MRPS34, TTC39A, NUP188, ACIN1, TWNK, PTPA, NBAS, U2AF1, MED30, RBM34,
PPP2R2A, DYNLL1, PDAP1, TADA2A, SRSF3, NCBP2, SYF2, ZWINT, PPAN, PTCD3, MFAP1, BDP1, ALG8, NIPBL, HCFC1, CFL1, CHMP6, FANCF, UBL5, GOLGA8O, RBM14, PPAN-P2RY11, RBM14-RBM4, RAD51, PIGV,
CLNS1A, CIAO3, GAR1, THG1L, LAMTOR2, IPO13, CHTF18, DHX38, SF3B4, HSPD1, MED7, PGAP3, RFT1, EXOSC10, NSMCE3, PTAR1, CCER1, RPL10A, IARS2, YY1, CTCF, POPDC2, INTS7, RPUSD4, NOLC1,
BCAP31, DCTN1, XRN2, DDX24, EXOC1, CASC3, NOP2, CEBPZ, NUP43, HROB, EEFSEC, IGF1R, SGSM2, TSEN2, ALG11, KDM1A, RIOK2, ZBTB11, ZFAT, PPM1F, GPI, MRPL37, SMG7, RPL32, CWF19L2,
POLR3K, RPSA, CHTF8, MGA, EXOSC4, PSTK, UTP11, HYPK, MRPL46, NEB, HMGB1, H2AC13, CENPW, KDM4A, CFAP20, ACTB, PUM3, RTCB, PSMB5, FGD1, GABPB1, AATF, RPS11, CXXC1, PPP4R2,
NME6, MIMS1, PPP1R12A, SRRT, DHPS, DIDO1, MRPS14, RBM48, EIF2S1, DDX46, IWS1, ARIH1, NDUFV1, THAP11, RAD9A, RAD51D, C1D, CSNK2B, CFAP45, UPK3BL1, SLC4A1, SLC30A9, SFSWAP, CHGA, MAPRE1,
MRPL3, AGO2, SNRPC, KATNB1, WRAP53, EIF1, RPLP2, MROH7, OSBPL7, POLR3B, RNF40, PPM1G, FANCL, PRPF3, SLF2, WDR55, EXOSC8, RPL27, H3-3A, MLST8, LETM1, MRPS11, RAD51B, VCF2, RPL12,
REXO2, TXN2, YJU2B, MRPS26, AUNIP, PSMB7, BUD13, COMMD3, DCTN2, NOL8, MARCHF5, PSMC4, NUFIP1, RRN3, AXIN1, UBTF, WARS2, TIPRL, PBXIP1, ELP6, CAMLG, INTS1, ABCA3, RFWD3, POLR2L,
FANCA, MCMBP, SKIC3, ZBTB48, NCDN, NDST1, CLEC11A, RPL34, PAK1IP1, WDR48, CHEK1, DPH3, CSTF3, FOCAD, H2BC18, MYH4, GEMIN8, CRLS1, NOP56, PIGL, STK11, DNMT1, MYBBP1A, NAT10, MDM2,
GTF3C5, G6PD, LMNA, METTL17, RPL27A, DDX28, DDX51, MRPS21, NANOS1, RPS29, PSMB1, MRPL35, ACTL6A, PARP1, PELO, MRPS18B, SEC63, CUL1, NDC80, AGBL5, POLR2E, PSMA3, MTERF4, ISCU, SRSF1,
GEMIN6, MIS12, HSF1, TAF13, MRPL53, EIF5AL1, ATF6B, MRPS24, EIF4B, TRIP13, EIF3D, PRORP, PRPF19, COQ6, GNL2, KIN, RPP38, SRP19, PSMD6, GNL3, ATXN2L, GFM1, DHRSX, RPS7, RCC1L,
KCMF1, FANCB, IRS2, ZNF335, PRC1, INTS13, TRNT1, EIF3J, DHX15, ATF4, NIP7, PDZD2, ZFC3H1, TGS1, ERBB2, PIGO, RPS17, PSMD13, POLR3C, DAXX, FNTB, VCL, POLR2B, SART3, RBBP8,
PITRM1, NAA50, VGF, BORA, TUBGCP4, RHOT2, FIP1L1, VPS37A, ZC3H18, RPN1, SERF1A, LONP1, PSMD12, SERF1B, MRPL23, SDE2, PAOX, PIGF, GPR137C, ZBTB2, MOB2, RPF2, SYS1, POLR1H, STAG2,
CENPI, RBM42, SRRM1, MRPS9, ARMC5, TBCD, CUL3, EMC2, PPWD1, PDCL3, FBXO2, SNRPA1, DCTN3, ISG20L2, GIGYF1, NYAP1, SCAI, CDC26, PAM16, RPS5, PQBP1, MPP2, ORC4, NSL1, LARS1,
MYC, SKIC8, TOMM70, CCT8, LMOD3, NMD3, TRNAU1AP, MYT1L, PHF2, RNF4, ACSL4, WDR70, AURKA, TOMM22, NUTF2, APC, PIGM, TP53BP2, CCT5, GRIN2C, VPS39, H4C15, H4C14, PGS1, CCNK,
SELENOI, PSMA5, EXT2, ARL6IP1, UFL1, NCAPH2, SMARCE1, BCS1L, HTATSF1, EMC6, ELP3, TICRR, CDCA5, KAT14, FAU, SNRNP48, PA2G4, H2AC21, EIF4ENIF1, AKAP17A, VPS52, USE1, NSF, PSMD7, DCTN6,
RIC1, TTC1, RPLP1, USP8, NOL9, MRPL52, BANF1, MRTFA, DDX20, CACNB1, PDCD2, RPLP0, RNF31, MRPL4, ATP1A3, EIF3A, TSFM, MSTO1, HELZ2, STT3A, RANBP2, PTTG1, CRIPTO, ACHE, ATP6V1D,
ELL, STAU1, BECN1, LILRB2, MAGOH, RICTOR, NOL6, RPS21, NDUFA11, ETV4, NPM1, ARHGEF15, HSD17B10, CPSF6, UNC50, SMNDC1, CSE1L, RRP36, TMEM63B, UNC45A, SSC4D, SURF6, HIF1AN, TACR3, SMAD2,
FOXD4L5, EEF1G, EDC4, SZRD1, WDR62, SNRPD3, AKT2, ZNHIT1, YKT6, ARHGAP21, ETV3, XPO5, TAF8, KANSL2, COPS3, ATP5F1C, MYO1H, CKAP5, LRRIQ4, PIGC, WDR89, ZNF593, PIP5K1A, MRPL43, EXOSC5,
SF3B2, NKAP, SLC7A6OS, AP3D1, KIF4A, KLHDC4, CUL9, PSME3, TAF6L, SLMAP, HNRNPK, FRS2, SPINDOC, NPLOC4, CDRT15, TBX5, ZFAND5, CENPK, GTF3C4, SLC7A10, CENPV, GABRG3, F8A3, F8A1, F8A2,
ACTR6, CNOT3, ASCC3, DHDDS, MED20, UBE2M, VPS8, RPL36AL, SNAPC4, CTDNEP1, DMAP1, AMER3, GNA11, DCPS, SERPINB6, DRC4, GABPA, USP1, ATR, RSBN1L, NOC2L, TUBGCP3, GFER, NEDD1, HEATR3,
UQCRFS1, ZRSR2, KIAA1671, OSTC, XRCC1, PIK3C3, INTS10, FAM32A, MICAL2, RMP64, USP38, PPP1R11, CTDP1, RGP1, NOSIP, ALDOA, ZNF281, STRBP, DNAAF8, SHE, TBCA, MRPL14, SCGB1C1, MTA3, PSEN1,
PGK1, TOE1, TAF5L, RNASEH2B, VARS2, SINHCAF, PFKL, GGPS1, TASOR, MRPL13, MRFAP1L1, TTC4, MRTO4, TRPM5, COPZ1, CTNNBL1, INTS14, TOP3A, CYC1, PSMG4, UVRAG, ISY1-RAB43, HSCB, MAX, MED18,
UBA1, POLR1E, NHP2, GOLGA7, ATP5PF, LSS, CMPK1, ISCA2, URM1, SMN1, SGF29, SMN2, DDX31, COX4I2, CENPE, LYAR, ABCE1, TMED10, CARNS1, ACBD4, LAMTOR4, PHB2, CYB5B, GTPBP10, UQCRC1,
ALG1, TAF2, FGFR2, SRPK1, USP10, RPP40, MPRIP, WASHC5, FOXD4L4, LSG1, RBM27, PIGU, SACK1E, THAP1, NUP58, ZP1, RASSF3, MTERF3, TAF3, CDC40, MTBP, DEXI, COA7, RANBP3, TNC,
U2AF2, DNAJA2, PHACTR3, NAT14, COX7C, POLG, SFR1, MRPL42, GPATCH1, TAF1B, COPS4, LRWD1, PPIA, NIFK, BRD9, PRPF40B, MAPKAP1, PEX16, MED22, SLK, DDX1, CINP, N4BP1, TGFBRAP1, DSCC1,
NDUFB11, CCNF, DTYMK, WDR5, CEP43, UBE2I, TDP2, TBCE, SHQ1, NFKBIE, ZMYM3, IGF2BP1, KPNA4, HNRNPUL2, CHI3L2, TTK, TRIM23, PIK3CA, NOL11, CHRND, PARN, IFNGR2, FUBP1, ERCC3, EXOC7,
VMA12, RAB11FIP3, MRPS27, RAF1, IMP4, SSBP3, CFAP157, TIMM22, PPP1R10, PHF20, LMNB1, CHP1, FAM169A, IPO5, PHF13, ANAPC1, COG1, SP1, DHX16, PNMA2, SLC67A1-AS, OSGEP, PSMC6, CLPTM1, MRPS15,
WDR36, VPS36, NUF2, EIF3H, PDIA4, ARPC2, PPP1R14B, LIG4, FRYL, SLC4A11, NUP50, HERC2, GFY, PIGY, HDLBP, SLC12A5, IRS4, VBP1, GAK, TMEM106A, ATG9A, IK, RPN2, KIRREL2, PNCK,
ANP32A, SLC45A3, TADA2B, NDUFAF3, CLTCL1, PTPN21, UBE2T, RBP3, PPP6C, RNF20, PMVK, PCBP1, CCDC88A, TNS4, NCSTN, MARF1, PDE4DIP, GTF2H2C, FRG2B, BUD23, MCM5, YBX1, SPAG7, NUFIP2, ARF4,
GMPPB, COA5, SV2C, SLX1A, CD2BP2, CLK2, SLX1B, PIGW, EFS, SUV39H1, RCC2, CAND1, DR1, GSE1, GOLGA1, ZNF513, TRMT61B, MVK, RBMX2, TMTC2, MTMR9, BNIP1, TIAM2, RNF25, H2BC10,
NOX5, UTP18, TFIP11, VRK1, RBMX, C12orf43, CRELD2, H2BC14, RSRC2, CEP250, HAT1, AAR2, ALG10, UBAP1, ATP2C1, RANBP1, MSH6, SREK1, EOMES, VPS41, SLC26A8, MRPL11, EBF2, MRPS31, USP42,
ANAPC15, CACNA1S, SEC61G, NDUFAF1, FAM170A, CIAO2B, HNRNPF, AP4M1, PLEKHJ1, CCDC9, ING3, NRDC, BORCS8, TEN1, AFAP1L1, PIWIL2, DHX8, STN1, ATP6AP2, ATP1B3, RMC1, PDCD1, ZDHHC4, MLX, ZNF771,
GET4, CCNL2, UBA2, GNPAT, ENTHD1, NDUFS8, KRT26, CC2D1B, SCAF4, DPH5, CIBAR2, TVP23C, LINC02860, GALNT2, TIMMDC1, PTH, CDKL5, MCC, FBXO36, TENM4, TMEM212, LRRC70, C1orf21, CLTRN, ADAMTS12,
USP18, KRT14, TXK, PDK1, OCSTAMP, ZNF543, RND1, UTS2B, JADE3, BIVM, GAPT, HLA-DRB5, PAQR4, SSH1, IFNA5, GPR26, ASCL4, AIFM2, RSF1, MYL9, PCDH18, REPIN1, C4B, CMTM6, DNM1,
RNF139, GSTA3, TSKU, GALNT7, MERTK, CASTOR2, ZNF304, SYCP3, ADM, UBE2L6, C1QB, IKZF1, APOBEC3C, SELL, CALHM6, CALCOCO1, ROPN1B, ERMN, METRN, PML, APOOL, TDRP, HPR, CCDC34, RDH16,
AMOTL1, ST20, SYCE3, METTL2A, CENPB, SLC9A4, WFDC10B, HUS1B, MCCC1, ODAM, LDAH, GPCPD1, MUC17, RNF41, CLECL1, MOXD1, CEACAM6, IQCH, RAB2A, HAVCR1, GLS2, DNAJB5, PRKACB, TMEM69, MECP2,
METTL18, LINC03042, TAS2R40, GH1, PLPPR5, ZNF547, VSIG4, GPX8, UGT2A2, RP1L1, RHCE, GRXCR2, GNPTG, MGRN1, CTSH, ZDHHC7, EEIG2, KCNE3, RALA, DLX3, RCOR3, OLFM3, SPATA25, MS4A8, ZNF354A,
NIPSNAP1, ASPH, UBE2NL, HSPA2, RBAK, OBI1, NRG1, MC2R, LRRC8B, SYTL4, MTPN, COA1, NFATC1, NPC1, BSND, EDDM3A, RD3L, KIR3DL2, SLC16A4, FAM178B, TRMT9B, SPA17, TTC21B, IL36A, RAP1GDS1,
FBN2, TSLP, HBP1, CD58, PRRG3, GRP, CELA3A, MESP1, FAM53A, MAB21L1, IL40, POU3F4, CHUK, CKMT1B, OVGP1, PAK5, IL5, CEP15, PANK3, THEM6, CDH13, TM4SF19, TAP1, DCDC1, DIRC1,
ZNF727, PPP2R5A, KIFAP3, DTD1, CNPY1, CNKSR2, GLB1, TMEM89, CALHM1, ZNF432, TMEM9B, PRKN, SAMD5, ZNF814, LYRM9, JOSD1, DGKH, SFTPA1, TMEM60, DYNC2LI1, RXRG, TIFA, CASK, TAMALIN, SUN1,
TMCC3, GUCY1B1, TRADD, RASL12, VDR, TNP1, ZSCAN1, ERI2, ZNF665, HP, RARB, HSDL1, CCL20, IFT81, SNRPB2, ACTR3B, ARL3, AK7, HMCN1, ANKAR, NR2F6, PKNOX1, ZC3H12A, TC2N, WDR72,
CCL19, ZNF596, CFAP47, TMCO2, CASP4, LINC02911, HCFC2, TAS2R8, SLC35B3, E2F8, ARHGEF6, KANSL1L, ASB17, ZMAT4, NELL2, RALGAPA2, SPANXN3, FLNA, ZNF181, MFAP3L, NIPAL3, PLD1, CNTNAP3, RAP2C, FBP2,
SPOPL, LYSMD4, PATE2, CYP2A6, ZNF764, ZNF721, ZNF480, SNURF, CDC14B, BCHE, C3orf52, GCA, MTHFS, SLC26A1, CCL5, ELOVL7, POMGNT1, SERPINI1, ATF7IP2, NRG4, AHSA2P, HTR1D, CLRN3, DHRS4L2, ZNF836,
LIPK, CMA1, WDR35, PLCG1, THUMPD3, HOMER1, LRRIQ3, PAQR3, DEFB1, SPRED1, WFDC13, ZNF507, ZNF318, RAB6A, PLAAT3, ZNF69, KRTAP9-3, PTPRCAP, PATE3, PCDHGA12, PNPLA3, C1GALT1, LRRC31, PPP1R3C, KLK8,
MKRN1, PHF11, FASTKD1, CCDC150, HDIP1, LCE2B, SCGB3A2, ZNF12, LYSMD3, ALG12, OLIG1, SEMA4B, ZNF501, LYPD6, GPR162, SYPL1, WSB1, ENOSF1, CPLANE2, POGLUT2, ERP27, LMO4, LCE4A, SPTSSB, MAP3K3,
SLFN12L, CENPU, PICALM, B3GAT1, BLTP3B, ELOVL4, HOXC13, GGACT, ARL13B, CES3, WSCD1, SIX6, ZNF772, KRTAP13-1, LDLRAD1, KLRF2, ZNF664, FAM131C, LCE2D, CLDND1, CST9L, WFDC2, GML, CSTL1, OSR1,
PYURF, GFI1, XIRP2, LARGE2, ZNF556, CRAMP1, ZFP64, STYK1, LRRFIP2, FGF12, NRGN, CXCL5, TGM4, TENT2, PBK, THAP9, ZNF16, CERKL, C5orf58, IL7, TRDMT1, CFHR3, TMPO, TAS2R10, RASL11B,
FKBP11, WDR17, FER, PSTPIP2, CNBP, GTSF1, CSN3, TEX46, FMN1, ZNF280C, FGF20, RCOR1, PCDH11X, CSRP3, NXPE4, ETNK1, SCN2B, ZNF385D, HSFY2, ANO5, HSFY1, ZAR1, UTY, C5orf52, MAOA,
SULT1A2, SPINK13, CYB5R5, RNASE12, CAMK2B, SEC23A, RAB5IF, PLXNA1, UGT2A3, SDCBP, SLAIN1, TAAR1, HDAC8, FLCN, BPNT1, ALPG, RCOR2, SACK1B, ZNF77, RIIAD1, LAMB3, SPANXN5, PINLYP, FAM76A, TYR,
MLLT10, FGF9, CFHR4, XCL1, RAB5A, CFAP210, BRINP3, IL24, SLC39A2, C11orf65, LALBA, NECTIN3, SLC35C1, KRTAP5-2, ZNF726, CCDC7, ELAVL1, SLCO1B3, CSTA, ZNF331, TMEM91, DPT, SPATA2, CASTOR3P, FABP4,
ARMC10, ACBD7, SPRR4, KRTAP23-1, PCDHB13, BAK1, REG1A, ILKAP, MGARP, TRUB1, H3-4, GPR22, APOBEC3B, FAM169BP, DNER, PLEKHG4, CD200R1L, VDAC1, SPAG4, STX10, TNNI3K, HRH4, SREK1IP1, CA10, CYP11B1,
BRI3, CFAP52, KCNMB3, FKRP, ZNF860, CD247, TIMP1, ARHGEF17, OPRM1, LAMA4, LY86, KIR2DL1, PALLD, GSTM1, XCL2, EGFLAM, HSPA6, VWC2L, PTPN2, ZNF716, C1QL4, CYS1, SERPINB4, PLPP1, MAP4K3,
MTHFD2, PORCN, DNAAF11, RNF138, SORD, CELA2A, CCL28, ELAVL4, E2F7, SMPD1, PPIC, ZNF530, SLC35E2B, SEM1, LIPJ, PHACTR4, TCP11X2, MUL1, STEAP1B, RLN1, CAMKK2, EPO, KRT71, DDIT4L, GAS2,
POU2AF2, ODAD2, FGGY, CHST13, AMY2A, ACTN1, ATXN7L3, LGALS2, GLRB, CCR6, GZMK, YPEL5, CCNA1, PKIB, DUOX2, SPTBN4, RBP7, PRDM9, DIPK1B, UBTD1, FCAR, GYPE, SVIP, DDO, LINC02877,
HBB, DAZL, P4HA1, CSN1S1, PTGR2, OXTR, DAZ3, ZAR1L, ZNF460, PAX9, ZNF559-ZNF177, MYH9, CD40LG, DOT1L, KDELR1, CRYGD, QTMAN, ATP1A4, CARM1, NCEH1, TGIF2LY, CTXN3, RBL1, GSKIP, GNLY,
PPP4R4, ATXN3L, HCRTR2, SAMD3, PWWP2A, MOSMO, HLA-DRB1, TSC22D2, PCDHA1, DUXA, IRAK3, OPN1LW, AMBRA1, CALCA, FOXA2, ZNF385B, SOX17, EN2, RBIS, DAZ1, DAZ4, DAZ2, TMEM14EP, ACSM2B, GLIPR2,
FGF13, DCDC2, ZNF689, RPS4Y2, ZNF83, PSG5, MNT, CSNK2A2, SGCE, TBC1D14, PARP16, ZNF710, SCRN3, TMEM47, OLAH, PGLYRP3, STK32C, CD3D, MMADHC, TNXB, CXCL11, C5orf46, GLIPR1L2, CABCOCO1, TMEM176B,
SEMG1, RPS4Y1, LEF1, PROK1, DIRAS2, LSMEM1, S100A7A, SRA1, GREB1L, CASP3, ARHGAP42, KCNE5, VWA1, PGP, TNFRSF18, PCDHA10, GUCY2C, SMIM8, ZNF208, FZD5, PRY, PRY2, SFTPA2, XKR9, KIR2DL3,
DDX3Y, MSL3, NISCH, PRAMEF1, STATH, FOXP2, RAB6B, PRR9, STARD3NL, PCDH11Y, CARD10, TIA1, GNA13, CMBL, FDCSP, TMEM220, ZNF600, ZNF493, MTRNR2L7, CYTIP, ADGRL2, PI3, CYP2C8, C1orf146, LGALSL,
DEPDC7, SCP2D1, KRT8, OCLN, UPP2, CYYR1, MS4A14, SPATA31A6, ZNF560, HSPA1L, METTL24, FKBP1A, SLC35A3, MYOT, KCNK17, LEFTY2, CDK5, NKIRAS2, PTDSS2, ARMCX4, HLA-DQA1, USP17L10, LCE3C, LNPEP, UBE3A,
LY6K, FCGR3B, MSX1, RALGAPB, PLD5, TMPRSS12, AKAP19, SPINK14, KRTAP20-1, CTNNA2, BAX, CGA, RAB28, YDJC, DRG1, DEFB121, NFKB1, GNG11, FCRLA, MS4A3, MCHR2, ZMAT3, BKGD, ZNF729, C2CD4B,
KRTAP25-1, TGIF2-RAB5IF, TLR10, MANEAL, C9orf153, YTHDF2, RGS21, TBPL1, RHOB, RBMY1F, DPYD, HSBP1L1, CCDC179, CST7, FLT1, NPRL2, APAF1, AMN1, AMY1B, AMY1C, ZNF679, ZNF845, ZNF844, AMY1A, PCDHA6,
CALB1, TIAL1, HSD17B13, HOXB4, ZNF611, KRTAP1-5, ATE1, PRDM12, RAB3C, TAFA5, FPGT-TNNI3K, AREG, GHR, CDKN1C, GPATCH11, CD1B, DDIT4, ACSM2A, SDHAF3, RBMY1B, USP34, ZNF354B, SRY, IL26, STK17A,
DEFB128, C12orf71, REEP1, PDLIM5, VKORC1, ZNF540, CDY1, CDY1B, LINC03122, EIF1AY, MS4A6A, PERP, LYZL1, DEFB126, CCDC25, NRSN1, CD300C, C12orf60, SIRPA, DTWD1, TCF7L1, DRAM2, SYNPR, CYP11B2, KRTAP22-1,
ZNF292, MAPK8, KLHL15, PCP4, TNFAIP8, SPINT4, CMC4, AMZ2, RBMY1E, RBMY1D, TBL1Y, SMCP, IRX2, CHEK2, WT1, MAP3K7, RASA2, DAB2IP, LY96, IL15, SMIM19, CCDC117, KCNG2, ZNF812P, STMP1,
TMEM160, S100G, ZNF563, TSPY8, RSRC1, DEFB135, CSDE1, CDR1, KRTAP9-6, ZNF787, PHLDA2, CYP4F3, CARD18, PLGRKT, TRAF6, SPANXN1, RBMY1J, TSPY1, ACRV1, ZC3H15, RELB, MBTD1, PSCA, CDY2B, CDY2A,
RHD, KHDRBS1, TEX12, JUNB, GYPB, BCL10, ACSL3, NR6A1, GSK3B, FOSL1, ASF1A, DEFB104A, DEFB104B, NF2, TBXT, MEIG1, LUZP1, ZNF562, KRTAP22-2, TMEM138, RBMY1A1, 9142, TSC1, ROCK2, SHROOM2,
DAPK3, FAM193A, TSC2, TMSB4Y, JUN, KRTAP21-3, MYL6, ROCK1, PAWR, LGR4, PLN, TSPY2, RIC8A, MAP2K7, PABIR1, USP28, SUFU, PLEKHA1, PMAIP1, FBXO42, MAP2K4, RBM15, ZMYM2, CCDC6, PTEN,
TP53

Screen: Cell-essential genes and growth restrictive genes in h-pES10
Screen for essential genes (negative CRISPR score) and growth restrictive genes (positive CRISPR score) in a haploid human embryonic stem cell line
Cells: h-pES10 (Embryonic Stem Cell Line)
Setup: Timecourse, 23 Days
Phenotype: cell proliferation
